# LJP005 MCF7 3H-TG-101348-10

Organism: Homo sapiens
Source: Enrichr library LINCS L1000 Chem Pert
Set type: genes differentially expressed after treatment with a drug or compound
Resource: https://clue.io/

Up-regulated or higher (58):
- ACKR3 (atypical chemokine receptor 3)
- ADGRG6 (adhesion G protein-coupled receptor G6)
- ALDOC (aldolase, fructose-bisphosphate C)
- ARG2 (arginase 2)
- BLTP2 (bridge-like lipid transfer protein family member 2)
- CALM1 (calmodulin 1)
- CAPZB (capping actin protein of muscle Z-line subunit beta)
- CD24 (CD24 molecule)
- CLCA1 (chloride channel accessory 1)
- COL6A1 (collagen type VI alpha 1 chain)
- COTL1 (coactosin like F-actin binding protein 1)
- CPT1A (carnitine palmitoyltransferase 1A)
- CRLF1 (cytokine receptor like factor 1)
- CTH (cystathionine gamma-lyase)
- DDX17 (DEAD-box helicase 17)
- ELOVL2 (ELOVL fatty acid elongase 2)
- EZR (ezrin)
- FAS (Fas cell surface death receptor)
- GPNMB (glycoprotein nmb)
- GSDMB (gasdermin B)
- GSN (gelsolin)
- H2BC21 (H2B clustered histone 21)
- HOOK2 (hook microtubule tethering protein 2)
- HOXC6 (homeobox C6)
- HSP90B1 (heat shock protein 90 beta family member 1)
- HSPA1A (heat shock protein family A (Hsp70) member 1A)
- HSPA2 (heat shock protein family A (Hsp70) member 2)
- IDH2 (isocitrate dehydrogenase (NADP(+)) 2)
- IFI6 (interferon alpha inducible protein 6)
- IL6ST (interleukin 6 cytokine family signal transducer)
- MEG3 (maternally expressed 3)
- MLF1 (myeloid leukemia factor 1)
- NMU (neuromedin U)
- NPTX2 (neuronal pentraxin 2)
- OLFM4 (olfactomedin 4)
- PILRB (paired immunoglobin like type 2 receptor beta)
- PLA2G2A (phospholipase A2 group IIA)
- PRKAR2B (protein kinase cAMP-dependent type II regulatory subunit beta)
- RGS2 (regulator of G protein signaling 2)
- RSRP1 (arginine and serine rich protein 1)
- RTN3 (reticulon 3)
- RUBCNL (rubicon like autophagy enhancer)
- SDC3 (syndecan 3)
- SERPINA3 (serpin family A member 3)
- SERPINE1 (serpin family E member 1)
- SERPINE2 (serpin family E member 2)
- SKAP2 (src kinase associated phosphoprotein 2)
- SLC25A14 (solute carrier family 25 member 14)
- SPARC (secreted protein acidic and cysteine rich)
- SPOCK1 (SPARC (osteonectin), cwcv and kazal like domains proteoglycan 1)
- SRPX (sushi repeat containing protein X-linked)
- STXBP1 (syntaxin binding protein 1)
- TIMP3 (TIMP metallopeptidase inhibitor 3)
- TIPARP (TCDD inducible poly(ADP-ribose) polymerase)
- TUBA1A (tubulin alpha 1a)
- TUBB2A (tubulin beta 2A class IIa)
- TUBB2B (tubulin beta 2B class IIb)
- UGCG (UDP-glucose ceramide glucosyltransferase)

Down-regulated or lower (65):
- PODXL (podocalyxin like)
- DUSP4 (dual specificity phosphatase 4)
- CCL4 (C-C motif chemokine ligand 4)
- LTF (lactotransferrin)
- ZFP36L2 (ZFP36 like 2 zinc finger CCCH-type)
- MRPS2 (mitochondrial ribosomal protein S2)
- CXADR (CXADR cell adhesion molecule)
- RXRA (retinoid X receptor alpha)
- PLPP1 (phospholipid phosphatase 1)
- AUTS2 (activator of transcription and developmental regulator AUTS2)
- RBM34 (RNA binding motif protein 34)
- MET (MET proto-oncogene, receptor tyrosine kinase)
- SPOCK2 (SPARC (osteonectin), cwcv and kazal like domains proteoglycan 2)
- YTHDF1 (YTH N6-methyladenosine RNA binding protein F1)
- TSKU (tsukushi, small leucine rich proteoglycan)
- TNS3 (tensin 3)
- CNDP2 (carnosine dipeptidase 2)
- TACSTD2 (tumor associated calcium signal transducer 2)
- S100A6 (S100 calcium binding protein A6)
- PLAGL2 (PLAG1 like zinc finger 2)
- CAST (calpastatin)
- MYH11 (myosin heavy chain 11)
- PLAAT4 (phospholipase A and acyltransferase 4)
- PRR15L (proline rich 15 like)
- H4C3 (H4 clustered histone 3)
- IER3 (immediate early response 3)
- AKR1C2 (aldo-keto reductase family 1 member C2)
- CCND2 (cyclin D2)
- ZEB2 (zinc finger E-box binding homeobox 2)
- GZMB (granzyme B)
- PRKD3 (protein kinase D3)
- INAVA (innate immunity activator)
- CES1 (carboxylesterase 1)
- RRM2 (ribonucleotide reductase regulatory subunit M2)
- CDC25A (cell division cycle 25A)
- S100A8 (S100 calcium binding protein A8)
- PIK3C2B (phosphatidylinositol-4-phosphate 3-kinase catalytic subunit type 2 beta)
- KRT7 (keratin 7)
- ZNF318 (zinc finger protein 318)
- ADO (2-aminoethanethiol dioxygenase)
- GNAI1 (G protein subunit alpha i1)
- BHLHE40 (basic helix-loop-helix family member e40)
- LGR5 (leucine rich repeat containing G protein-coupled receptor 5)
- EGR2 (early growth response 2)
- GRWD1 (glutamate rich WD repeat containing 1)
- KLHL9 (kelch like family member 9)
- SUV39H1 (SUV39H1 histone lysine methyltransferase)
- SCD5 (stearoyl-CoA desaturase 5)
- AKR1C3 (aldo-keto reductase family 1 member C3)
- ALDH3A1 (aldehyde dehydrogenase 3 family member A1)
- RPP38 (ribonuclease P/MRP subunit p38)
- NRIP1 (nuclear receptor interacting protein 1)
- RGS5 (regulator of G protein signaling 5)
- CASP1 (caspase 1)
- TM4SF1 (transmembrane 4 L six family member 1)
- CADM1 (cell adhesion molecule 1)
- RRS1 (regulator of ribosome synthesis 1)
- JADE2 (jade family PHD finger 2)
- GPR18 (G protein-coupled receptor 18)
- TOR1A (torsin family 1 member A)
- ADRB2 (adrenoceptor beta 2)
- USP1 (ubiquitin specific peptidase 1)
- PYROXD1 (pyridine nucleotide-disulphide oxidoreductase domain 1)
- SCGB1D2 (secretoglobin family 1D member 2)
- P2RX5 (purinergic receptor P2X 5)
